Organism: Homo sapiens
Source: Harmonizome dataset CM4AI KOLF21J CRISPRi Gene Perturbation Atlas
Set type: gene perturbation
Association: gene-gene perturbation associations by differential expression of gene A following perturbation of gene B
Measurement: gene expression by RNA-seq

Increased expression (212):
LIPK, SLC26A5, ANKRD22, DNASE1L2, FOXA2, GLYAT, SKOR2, GJB3, PAX3, SYCP3, MS4A4E, VTA1, FAM180A, LIPC, SLC22A11, ATR, SIX3, TMPRSS11F, ENPP6, ZACN, PDE6C, LRRD1, TUBB8, TLX2, ADH7,
PRDM12, BMP3, PTGS1, MYO1A, VCX, FTSJ1, OR6J1, LHX6, MMP20, GIMD1, COPZ2, SLC39A5, ABCG4, GUCY2F, FSCN2, UBA7, RGPD4, UMODL1, TTLL8, PRSS36, FAM161B, ACTL10, COXFA4L2, DNAI7, LOC112694756,
STING1, HAO2, ALDOB, PIM1, RHCE, FRG2C, RSPH4A, CABCOCO1, ELOA2, CBY2, SPMAP2L, SPATA31H1, LINC02268, CPNE8-AS1, REELD1, H2BK1, MUCL3, ARMH2, CFAP107, WDR64, DOK2, HSPB6, SIM2, OR8D4, C3orf80,
MAL, CLEC3B, POLR2J2, CLDN5, PCDHB12, SH3TC1, C1QTNF1, PIWIL1, LY6H, F5, SYT15, LTK, DLK1, PRG4, MOV10L1, BEST3, SAA2, KLHL33, FAM81B, CABP2, LCN1, FAM163A, SCT, TMEM207, NPFFR1,
PSKH2, FIBIN, ENTPD8, IL40, CLRN2, CRYBB3, PCDHGB4, PCDHGB2, LRRC46, AKR1B10, GAB3, GRIN1, RGS13, SLC13A2, RSPH10B, KLK15, PRDM9, ASTL, SPRYD3, SERPINB7, PLA2G2C, KCNA7, ESPNL, OTP, CASQ2,
LAMB4, FCER1G, FAIM2, C1orf105, CALR3, SLCO2B1, LGALS12, MORN5, SIGLEC14, GSTA2, TP63, TAGAP, CTSE, ART1, PRR15L, STOML3, ZNF404, TGM6, ALOX15B, STMND1, IFNK, NUTM2A, EPX, SLCO1C1, ALLC,
GH2, NNMT, PATE1, TRPM5, ASCL2, DBX2, MORC1, PMP2, TMEM184A, CPZ, MBOAT4, ABCA10, FCAR, RHOJ, SMYD1, PDCD1, TMIGD3, ZC3H11B, BMX, SLC71A1, TBX22, PARD6A, WIPF2, PRSS3, IMMT,
ATP5F1B, PYDC1, SLC25A44, RPS14, GFM2, C18orf32, CGRRF1, FGF11, SAMD13, DDX31, KCTD16, ZSCAN9, CPTP, CCDC86, CRADD, PSME1, NDUFAF7, OSBPL9, GRAMD2A, LEO1, ADAMTS20, TMEM230, ANXA5, NUTF2, BTF3L4,
BAZ1A, PXN, ZNF358, TMED1, NAT10, ZNF177, ZNF324, MGAT4B, ZNF107, PPIB, MESP2, YBX1

Decreased expression (109):
- TXN2 (thioredoxin 2)
- SH3RF2 (SH3 domain containing ring finger 2)
- TM2D3 (TM2 domain containing 3)
- NRIP3 (nuclear receptor interacting protein 3)
- CLC (Charcot-Leyden crystal galectin)
- FAM90A1 (family with sequence similarity 90 member A1)
- ACP2 (acid phosphatase 2, lysosomal)
- ZSWIM1 (zinc finger SWIM-type containing 1)
- SUZ12 (SUZ12 polycomb repressive complex 2 subunit)
- CD82 (CD82 molecule)
- PROKR2 (prokineticin receptor 2)
- REEP1 (receptor accessory protein 1)
- KIAA1614 (KIAA1614)
- PYROXD1 (pyridine nucleotide-disulphide oxidoreductase domain 1)
- FES (FES proto-oncogene, tyrosine kinase)
- ALOX12B (arachidonate 12-lipoxygenase, 12R type)
- SLC35F2 (solute carrier family 35 member F2)
- NOTCH2NLA (notch 2 N-terminal like A)
- NLE1 (notchless homolog 1)
- STX19 (syntaxin 19)
- CPXM2 (carboxypeptidase X, M14 family member 2)
- SPRING1 (SREBF pathway regulator in golgi 1)
- SERPINB9 (serpin family B member 9)
- GRN (granulin precursor)
- SLC22A13 (solute carrier family 22 member 13)
- DLX4 (distal-less homeobox 4)
- OPRL1 (opioid related nociceptin receptor 1)
- ROBO4 (roundabout guidance receptor 4)
- THSD1 (thrombospondin type 1 domain containing 1)
- OVCH1 (ovochymase 1)
- XCL1 (X-C motif chemokine ligand 1)
- SLC5A9 (solute carrier family 5 member 9)
- CCDC196 (coiled-coil domain containing 196)
- SOHLH1 (spermatogenesis and oogenesis specific basic helix-loop-helix 1)
- BNC1 (basonuclin zinc finger protein 1)
- IL1R1 (interleukin 1 receptor type 1)
- FAM186A (family with sequence similarity 186 member A)
- NPNT (nephronectin)
- S100B (S100 calcium binding protein B)
- SP140 (SP140 nuclear body protein)
- PRB2 (proline rich protein BstNI subfamily 2)
- TMEM229A (transmembrane protein 229A)
- SPMIP8 (sperm microtubule inner protein 8)
- BTBD18 (BTB domain containing 18)
- ANKS4B (ankyrin repeat and sterile alpha motif domain containing 4B)
- TNS2 (tensin 2)
- ADIRF (adipogenesis regulatory factor)
- P2RX2 (purinergic receptor P2X 2)
- LDB3 (LIM domain binding 3)
- PSD2 (pleckstrin and Sec7 domain containing 2)
- KCNH3 (potassium voltage-gated channel subfamily H member 3)
- TMPPE (transmembrane protein with metallophosphoesterase domain)
- KLHL10 (kelch like family member 10)
- UPP2 (uridine phosphorylase 2)
- RAMP3 (receptor activity modifying protein 3)
- NKD2 (NKD inhibitor of Wnt signaling pathway 2)
- KCNA3 (potassium voltage-gated channel subfamily A member 3)
- H4C11 (H4 clustered histone 11)
- KCND1 (potassium voltage-gated channel subfamily D member 1)
- CCDC13 (coiled-coil domain containing 13)
- SLC22A2 (solute carrier family 22 member 2)
- APOBEC3G (apolipoprotein B mRNA editing enzyme catalytic subunit 3G)
- SHC2 (SHC adaptor protein 2)
- ARL6 (ARF like GTPase 6)
- MRI1 (methylthioribose-1-phosphate isomerase 1)
- NSMCE2 (NSE2 SUMO ligase component of SMC5/6 complex)
- LIMD1 (LIM domain containing 1)
- USP6 (ubiquitin specific peptidase 6)
- TCP11L2 (t-complex 11 like 2)
- PDE8A (phosphodiesterase 8A)
- ZNF213 (zinc finger protein 213)
- SLC8A2 (solute carrier family 8 member A2)
- CWF19L2 (CWF19 like cell cycle control factor 2)
- PNMA6A (PNMA family member 6A)
- DPYSL3 (dihydropyrimidinase like 3)
- PPM1N (protein phosphatase, Mg2+/Mn2+ dependent 1N (putative))
- APOL2 (apolipoprotein L2)
- SLC35G1 (solute carrier family 35 member G1)
- H2BC17 (H2B clustered histone 17)
- CLDN20 (claudin 20)
- PIGL (phosphatidylinositol glycan anchor biosynthesis class L)
- NR2C2 (nuclear receptor subfamily 2 group C member 2)
- TNFRSF13C (TNF receptor superfamily member 13C)
- GPNMB (glycoprotein nmb)
- DISP3 (dispatched RND transporter family member 3)
- MCTP2 (multiple C2 and transmembrane domain containing 2)
- CNNM2 (cyclin and CBS domain divalent metal cation transport mediator 2)
- DNHD1 (dynein heavy chain domain 1)
- TTN (titin)
- FERMT3 (FERM domain containing kindlin 3)
- SPTB (spectrin beta, erythrocytic)
- FHIP2A (FHF complex subunit HOOK interacting protein 2A)
- BBS5 (Bardet-Biedl syndrome 5)
- SNX15 (sorting nexin 15)
- RBFOX2 (RNA binding fox-1 homolog 2)
- JAK2 (Janus kinase 2)
- TRIM66 (tripartite motif containing 66)
- TRIM3 (tripartite motif containing 3)
- SNORC (secondary ossification center associated regulator of chondrocyte maturation)
- TAOK2 (TAO kinase 2)
- HECW1 (HECT, C2 and WW domain containing E3 ubiquitin protein ligase 1)
- AIRIM (AFG2 interacting ribosome maturation factor)
- LRRC8D (leucine rich repeat containing 8 VRAC subunit D)
- PHC2 (polyhomeotic homolog 2)
- SLC6A9 (solute carrier family 6 member 9)
- SLC16A9 (solute carrier family 16 member 9)
- PSMB7 (proteasome 20S subunit beta 7)
- ADAMTS9 (ADAM metallopeptidase with thrombospondin type 1 motif 9)
- PYGM (glycogen phosphorylase, muscle associated)

Gene set: TRAF4
TNF receptor-associated factor 4. This gene encodes a member of the TNF receptor associated factor (TRAF) family. TRAF proteins are associated with, and mediate signal transduction from members of the TNF receptor superfamily. The encoded protein has been shown to interact with neurotrophin receptor, p75 (NTR/NTSR1), and negatively regulate NTR induced cell death and NF-kappa B activation. This protein has been found to bind to p47phox, a cytosolic regulatory factor included in a multi-protein complex known as NAD(P)H oxidase. This protein thus, is thought to be involved in the oxidative activation of MAPK8/JNK. Alternatively spliced transcript variants have been observed but the full-length nature of only one has been determined. [provided by RefSeq, Jul 2008] (NCBI Entrez Gene Database, 9618)
